EXTL2
Homo sapiens, CM4AI KOLF21J CRISPRi Gene Perturbation Atlas, Harmonizome

Up-regulated genes (231):
AASS, ABCA4, ABI3, ACKR1, ACSL3, ACTR3C, ADAM29, ADORA3, AKR1B15, ALB, ALDOB, ALLC, ANKRD62, APOBEC3B, APOC4, ARID2, ASCL2, ATF6B, ATP10A, ATP6V1B2, AZI2, BAIAP2, BCAS3, BHMT2, BMX,
C10orf67, C11orf87, C1QTNF9B, C22orf42, C2CD4A, C9, CAMP, CBFA2T3, CCDC154, CCL15, CCR1, CCR6, CD22, CD244, CEACAM8, CEBPA, CEBPE, CGB2, CHI3L1, CIROZ, CLIP2, COX8C, CPA2, CPB1, CPB2,
CREG1, CX3CL1, CX3CR1, CYP4B1, DCST1, DDX43, DEFB109B, DEPDC1B, DNAH12, DNAJC5B, DUSP13B, DZIP3, EEF2KMT, ENDOU, EXTL1, FAM131C, FAM47E, FGF17, FNDC9, FOCAD, FOXC1, FRY, FUT6, GABRA1, GABRA6,
GAD2, GFY, GJA3, GJD2, GLYATL1B, GOLGA6A, GOLGA8N, GPR55, GPR6, GPR62, GPT, GRP, GSTO2, GYPB, H1-8, H3-4, H3C14, HBA2, HECTD1, HLTF, HMX3, HOPX, HRH4, IDUA, IGFL4,
IRX4, ISL2, JUP, KCNJ16, KCNK3, KLK12, KNOP1, KRABD1, KRT86, L3MBTL3, LBX2, LILRB3, LIX1, LPP, LRRC32, LRRC41, LRRC63, LYL1, LYPLAL1, MAB21L1, MINAR2, MLN, MND1, MS4A4A, MT1A,
MUC6, MUSK, NAA30, NCBP1, NDP, NGEF, NKX6-2, NMUR1, NMUR2, NPAS4, OLAH, OOSP1, OPRM1, OR2L2, OR52E6, OR9Q1, OSGIN1, OSR2, PAX1, PCDH19, PCDHGA3, PCDHGB5, PDE6C, PGAM1, PGLYRP1,
PGLYRP2, PKIG, PKP1, PLPP7, PNMA6F, POF1B, PON3, PPBP, PPP1R27, PRB4, PRDM16, PRG4, PRH2, PRKCA, PRRX1, PRSS36, PSD2, PTGER4, PTGFR, PXT1, PYROXD1, RAB43, RAD51, RAD51AP2, RBM42,
RHNO1, RIMS1, ROR1, RRAD, RS1, RSPO3, RTP1, SCEL, SERPINB4, SGCB, SHROOM4, SIRAL1, SLC11A1, SLC12A9, SLC27A4, SLC41A2, SLC46A3, SLC47A2, SLC5A3, SLC6A17, SLC9A3, SP100, SPATA31G1, SPINT3, SPMAP2L,
SSTR5, STMND1, TAS2R3, TAS2R40, TBCE, TBX3, TCIM, TEX19, TEX50, TH, TMEM190, TMIGD3, TNFRSF6B, TNNC1, TRIM44, TRMU, TUBA4B, TXNDC8, UBA7, UBE2L5, UBL7, UTS2R, VWA3B, WFDC6, WNT16,
WNT7A, XPNPEP2, ZBTB9, ZNF365, ZNF575, ZNF823
